LJP005 HS578T 3H-vemurafenib-10
Homo sapiens, Enrichr library LINCS L1000 Chem Pert

Set type: genes differentially expressed after treatment with a drug or compound
Resource: https://clue.io/

Up-regulated or higher (32):
ABCA1, ASNS, CCNA1, CD38, CD40, CELF2, CHAC1, CXCL9, DCLK1, DDIT4, DEPTOR, GPM6B, IGKV4-1, KLK5, MATN2, OLFML2A, PER1, PLEKHJ1, PLTP, PMAIP1, PSPH, PTGS1, PTN, SAT1, SCG5,
SEL1L3, SOX17, SPINT2, TMT1A, TNS3, VAV3, XBP1

Down-regulated or lower (42):
NFAT5, MGP, KRT13, RHOB, ZFP36, CX3CR1, SPP1, DKK1, CAPN2, DLK1, KCTD12, MSMO1, THAP11, IER3, CRIP1, S100A9, HP, CDKN1A, CYP3A5, IDI1, HOXC6, UAP1, INSIG1, AKAP12, ME1,
CSTA, SERPINB5, KRT14, S100A12, F12, CCNE2, S100A8, ACAT2, HSPA8, BAG3, PMM2, PDLIM5, CD14, HMGCS1, ADRB2, ATF5, AQP3
